LJP006 SKBR3 24H-CHIR-99021-1.11
Homo sapiens, Enrichr library LINCS L1000 Chem Pert

Set type: genes differentially expressed after treatment with a drug or compound
Resource: https://clue.io/

Up-regulated or higher (23):
IL32, MAGEA12, JADE2, MMP7, EEF1A2, MAGEA6, RNASET2, CFI, MAGEA3, GPRC5A, SCD, H2BC8, CLDN10, DHRS2, DLK1, MUC16, LYZ, WASF1, SLC39A8, ERAP2, KRT19, LOC100505650, UCP2

Down-regulated or lower (69):
- ADH1B (alcohol dehydrogenase 1B (class I), beta polypeptide)
- ADIRF (adipogenesis regulatory factor)
- ALDH2 (aldehyde dehydrogenase 2 family member)
- APOLD1 (apolipoprotein L domain containing 1)
- BAMBI (BMP and activin membrane bound inhibitor)
- BCL6 (BCL6 transcription repressor)
- BLVRA (biliverdin reductase A)
- BMP2 (bone morphogenetic protein 2)
- BTG1 (BTG anti-proliferation factor 1)
- C6orf62 (chromosome 6 open reading frame 62)
- CD24 (CD24 molecule)
- CD36 (CD36 molecule (CD36 blood group))
- CHI3L1 (chitinase 3 like 1)
- CITED2 (Cbp/p300 interacting transactivator with ED-rich tail 2)
- CLU (clusterin)
- COMP (cartilage oligomeric matrix protein)
- CX3CR1 (C-X3-C motif chemokine receptor 1)
- DDX17 (DEAD-box helicase 17)
- FABP4 (fatty acid binding protein 4)
- FBLN1 (fibulin 1)
- FOSB (FosB proto-oncogene, AP-1 transcription factor subunit)
- FZD7 (frizzled class receptor 7)
- GGH (gamma-glutamyl hydrolase)
- GOLM1 (golgi membrane protein 1)
- GOLT1B (golgi transport 1B)
- GSN (gelsolin)
- GSTA4 (glutathione S-transferase alpha 4)
- HAT1 (histone acetyltransferase 1)
- HOXA5 (homeobox A5)
- ID2 (inhibitor of DNA binding 2)
- ID4 (inhibitor of DNA binding 4)
- IER3 (immediate early response 3)
- IRS2 (insulin receptor substrate 2)
- ITGBL1 (integrin subunit beta like 1)
- KLHDC2 (kelch domain containing 2)
- KLK6 (kallikrein related peptidase 6)
- LOX (lysyl oxidase)
- LXN (latexin)
- LY75 (lymphocyte antigen 75)
- MAF (MAF bZIP transcription factor)
- MAFF (MAF bZIP transcription factor F)
- MAP1B (microtubule associated protein 1B)
- MGP (matrix Gla protein)
- NEFH (neurofilament heavy chain)
- NRN1 (neuritin 1)
- PCNA (proliferating cell nuclear antigen)
- PDGFD (platelet derived growth factor D)
- PLPP1 (phospholipid phosphatase 1)
- PLPP3 (phospholipid phosphatase 3)
- PTGS1 (prostaglandin-endoperoxide synthase 1)
- PYGL (glycogen phosphorylase L)
- RCAN1 (regulator of calcineurin 1)
- RGS1 (regulator of G protein signaling 1)
- S100P (S100 calcium binding protein P)
- SCGB2A2 (secretoglobin family 2A member 2)
- SFTPA2 (surfactant protein A2)
- SLC26A2 (solute carrier family 26 member 2)
- SLC38A1 (solute carrier family 38 member 1)
- SLIT2 (slit guidance ligand 2)
- SOX11 (SRY-box transcription factor 11)
- TCFL5 (transcription factor like 5)
- TFF3 (trefoil factor 3)
- THBD (thrombomodulin)
- TIMP3 (TIMP metallopeptidase inhibitor 3)
- TMSB15A (thymosin beta 15A)
- TNC (tenascin C)
- TRAPPC3 (trafficking protein particle complex subunit 3)
- VEGFC (vascular endothelial growth factor C)
- WDTC1 (WD and tetratricopeptide repeats 1)
